LJP006 HS578T 3H-torin-1-10
Homo sapiens, Enrichr library LINCS L1000 Chem Pert

Set type: genes differentially expressed after treatment with a drug or compound
Resource: https://clue.io/

Up-regulated or higher (48):
ADD3, AGL, CBLB, CDH11, CDKN1C, CENPF, CHRDL1, CLC, CPB1, CREB1, CXCL14, DAPK1, DDX3Y, EIF1AY, ENC1, GADD45B, GLS, GOLGB1, GPM6B, HBP1, HLA-DQA1, IGF2BP3, KDM3A, KHDC4, KLHL21,
LOC100499177, MARCHF7, MYC, NOTCH2NLA, NPC1, NRIP1, NRN1, PTGES, RIOK3, RORA, SAT1, SEMA3C, SMAD7, SOX4, ST3GAL5, STX1A, SULT1C2, TBC1D31, TFAP2B, TFPI, TGFBR3, VTCN1, ZNF451

Down-regulated or lower (42):
ALDOB, C3, CALB1, CCL2, CCNE2, CDC25A, CEACAM5, CHAC1, CLU, CSTA, CTSZ, DDIT4, FABP1, FOLR1, GATM, GBA3, GSTA1, HSPA1A, IL32, INSIG1, KRT23, KRT8, LEF1, MAP7, MAT2A,
MRPL40, NETO2, PI3, PSMD10, RGCC, RRS1, S100A8, SERPINA1, SLC27A2, SLC4A4, TACSTD2, THBS1, TMEM176A, TMEM176B, TNFRSF11B, TSPAN7, XIST
